Set: Heart congenital chd mice transcription, PMC6995556 (Table1)
Species: Homo sapiens
Database: Enrichr library Table Mining of CRISPR Studies
Study: PMC6995556
Set type: hits from tables of published CRISPR screens

Genes (29):
RBPJ, NFATC1, FOXP1, EP300, ETS1, NR2F2, FOXC2, FOXJ1, FOXH1, HAND1, TBX1, FOXO1, JARID2, TBX5, HAND2, CITED2, MSX1, TBX2, TBX20, GATA5, CREBBP, TBX3, GATA6, SMAD6, RFX3,
NR1D2, ZFPM2, FOXC1, GATA4
